CPC006 HCC515 6H-ski ii-40.0
Homo sapiens, Enrichr library LINCS L1000 Chem Pert

Set type: genes differentially expressed after treatment with a drug or compound
Resource: https://clue.io/

Up-regulated or higher (46):
- ABCC6 (ATP binding cassette subfamily C member 6)
- ABHD4 (abhydrolase domain containing 4, N-acyl phospholipase B)
- ADAMTS7 (ADAM metallopeptidase with thrombospondin type 1 motif 7)
- AKAP13 (A-kinase anchoring protein 13)
- AMDHD2 (amidohydrolase domain containing 2)
- APOC4 (apolipoprotein C4)
- ASGR2 (asialoglycoprotein receptor 2)
- ASRGL1 (asparaginase and isoaspartyl peptidase 1)
- ATP2A3 (ATPase sarcoplasmic/endoplasmic reticulum Ca2+ transporting 3)
- BRCA2 (BRCA2 DNA repair associated)
- BTF3P11 (basic transcription factor 3 pseudogene 11)
- CALU (calumenin)
- CASP10 (caspase 10)
- CBLL1 (Cbl proto-oncogene like 1)
- CCL25 (C-C motif chemokine ligand 25)
- CD4 (CD4 molecule)
- CD84 (CD84 molecule)
- CDHR1 (cadherin related family member 1)
- CNTN1 (contactin 1)
- DHRS2 (dehydrogenase/reductase 2)
- DICER1 (dicer 1, ribonuclease III)
- DNAH3 (dynein axonemal heavy chain 3)
- DNAJC4 (DnaJ heat shock protein family (Hsp40) member C4)
- ENSA (endosulfine alpha)
- EPM2A (EPM2A glucan phosphatase, laforin)
- EPOR (erythropoietin receptor)
- FCAR (Fc alpha receptor)
- GJB3 (gap junction protein beta 3)
- GLO1 (glyoxalase I)
- HNRNPL (heterogeneous nuclear ribonucleoprotein L)
- HSP90B1 (heat shock protein 90 beta family member 1)
- IGHM (immunoglobulin heavy constant mu)
- KCNMA1 (potassium calcium-activated channel subfamily M alpha 1)
- KIF5C (kinesin family member 5C)
- MNAT1 (MNAT1 component of CDK activating kinase)
- MVB12B (multivesicular body subunit 12B)
- NABP2 (nucleic acid binding protein 2)
- NFKBIA (NFKB inhibitor alpha)
- POLD4 (DNA polymerase delta 4, accessory subunit)
- PRB1 (proline rich protein BstNI subfamily 1)
- PRDX6 (peroxiredoxin 6)
- PTK2B (protein tyrosine kinase 2 beta)
- RPA2 (replication protein A2)
- RRP1B (ribosomal RNA processing 1B)
- SLC27A3 (solute carrier family 27 member 3)
- ZNF329 (zinc finger protein 329)

Down-regulated or lower (31):
- ABCF2 (ATP binding cassette subfamily F member 2)
- ALCAM (activated leukocyte cell adhesion molecule)
- ALOX5AP (arachidonate 5-lipoxygenase activating protein)
- ATP6V0E1 (ATPase H+ transporting V0 subunit e1)
- AURKA (aurora kinase A)
- CHL1 (cell adhesion molecule L1 like)
- CNOT7 (CCR4-NOT transcription complex subunit 7)
- COL10A1 (collagen type X alpha 1 chain)
- COL16A1 (collagen type XVI alpha 1 chain)
- COPS8 (COP9 signalosome subunit 8)
- COPZ1 (coat protein complex I subunit zeta 1)
- DAXX (death domain associated protein)
- DTNA (dystrobrevin alpha)
- FOXI1 (forkhead box I1)
- GNA11 (G protein subunit alpha 11)
- HAVCR1 (hepatitis A virus cellular receptor 1)
- HLA-DMA (major histocompatibility complex, class II, DM alpha)
- HSPG2 (heparan sulfate proteoglycan 2)
- IGHM (immunoglobulin heavy constant mu)
- IL21R (interleukin 21 receptor)
- INHBE (inhibin subunit beta E)
- KIF14 (kinesin family member 14)
- KIF18B (kinesin family member 18B)
- KIFBP (kinesin family binding protein)
- LINC01565 (long independently transcribed non-coding RNA 1565)
- OR7C1 (olfactory receptor family 7 subfamily C member 1)
- OXCT1 (3-oxoacid CoA-transferase 1)
- PUF60 (poly(U) binding splicing factor 60)
- QTGAL (queuosine-tRNA galactosyltransferase)
- TBC1D16 (TBC1 domain family member 16)
- TP53BP1 (tumor protein p53 binding protein 1)
